Organism: Homo sapiens
Source: Enrichr library LINCS L1000 Chem Pert Consensus Sigs
Set type: genes differentially expressed after treatment with a drug or compound
Resource: https://maayanlab.cloud/sigcom-lincs/#/Download

Up-regulated or higher (247):
ABHD17B, ABLIM1, ACAA2, ACAT1, AGPAT2, AHCY, AHCYL1, ALDH5A1, ALDH8A1, AMACR, AQP1, AQP3, ARL6IP5, ASAH1, ASAP1, ASRGL1, ATP10A, ATP6V1G1, ATP6V1H, BBOX1, BCAS4, BGN, BHLHE41, BMP7, CA2,
CADM1, CASP2, CCN1, CD59, CDC42EP3, CDH11, CEACAM6, CELSR1, CEMIP, CFAP298, CHKA, CHN1, CIT, CLDN3, CLNS1A, CLTA, CNN2, CNN3, CNP, COL10A1, COL11A1, COL3A1, CPA3, CRABP2, CRK,
CST6, CSTB, CTBP2, CXCL14, CYB5R2, CYP2A6, CYTL1, DACH1, DCAF10, DCN, DCTD, DDAH1, DDX10, DEPTOR, DHCR24, DHFR, DRAM1, DSG3, DTX4, EFR3A, EGFL6, EIF2S3, EPHA3, ESR1, ESRP1,
ESRP2, EXPH5, F3, FABP5, FAM120A, FAP, FARP1, FASTKD5, FBP1, FGFR3, FOLR1, FOS, FOXA2, FOXC1, FZD6, GALNT3, GALNT6, GGT1, GGTLC1, GLB1L2, GLYAT, GNAS, GPC4, GPR37, GRB14,
GRB7, GREM1, GRHPR, GUCY1A1, HEBP2, HGF, HOXA5, HOXC6, HPGD, HPN, HSD17B12, HSP90B1, HSPA5, ICA1, ICAM1, IFIT1, IGF1, IMPA2, IRX5, KANK1, KBTBD11, KLK6, KRT5, KRT6A, KRT6B,
KRT7, LAT2, LIMCH1, LIPG, LOX, LRP2, LRRN3, LUM, LXN, MAP7, MBP, MCCC2, MFAP2, MLEC, MPC2, MS4A1, MSMO1, MYO1B, NDNF, NEBL, NFATC3, NNMT, NOX1, NPR3, OCA2,
OLA1, OSBPL10, OXR1, P2RX5, PABPC3, PBX3, PC, PCTP, PCYOX1, PEBP1, PGAM1, PIGR, PITX1, PLAAT3, PON3, POSTN, PPA1, PPFIBP2, PPP3CA, PRDX2, PRODH, PSG5, PSMA7, PSMG1, PTGDS,
PTGIS, PTPN13, QDPR, RAPGEF5, RBBP8, RCAN1, RELN, RETREG1, RGS13, RIDA, RNFT1, S100A2, SCGB1A1, SCGB1D2, SCGB2A2, SCNN1A, SDC4, SERPINB5, SFRP4, SFTPA2, SFTPB, SFTPC, SH3YL1, SLC17A3, SLC17A6,
SLC27A2, SLC34A2, SLC47A1, SNX5, SPDEF, SPR, SPRR1A, SPRR1B, SRP9, SS18L2, ST14, STX3, SULF1, SYNJ2, TACSTD2, TCF12, TCTN2, TFF3, TGM2, THBS1, THBS2, TIMM8B, TINAGL1, TNFSF10, TNS3,
TPD52L1, TPP1, TRIM44, TSPAN1, TXN, TXNDC9, TXNL1, TYRP1, UBE2G2, UGT2B28, VPS72, WASHC4, WFDC2, WWC2, ZDHHC6, ZMAT3, ZNF264, ZNF281, ZNF395, ZNF551, ZNF552, ZNF586

Down-regulated or lower (248):
ABCC1, ABCC3, ABCG2, ADAMDEC1, ADAMTS1, ADGRG2, ADH1B, ADIPOQ, AKAP12, AKR1B10, AKR1C1, AKR1C2, AKR1C3, ALDH3A1, APOB, APOBEC3B, APOBEC3G, APOD, APOL3, ARGLU1, ASAP2, ATF3, ATP2B1, BCHE, BCL11B,
BEX1, BTN3A1, BTN3A3, C1QA, C1QB, CAMK2N1, CAV1, CAV2, CBR3, CBX7, CCL20, CCL4, CCL5, CCL8, CD2, CD3D, CD3E, CD40, CD55, CD69, CD8A, CDC25B, CDK11A, CDO1, CES1,
CFD, CHRDL1, CHST1, CLGN, CLU, CMTR1, CNN1, COL4A6, COL6A2, COL9A2, CRIPT, CRISPLD2, CSRP1, CX3CR1, CXCL10, CXCL11, CXCL5, CXCL9, CYCS, CYP26B1, DBN1, DCUN1D4, DDX3Y, DEPP1, DHRS2,
DLG5, DRAP1, DUSP5, EIF1AY, EMP2, ENO2, F13A1, FAM169A, FBXO11, FCER1G, FCGBP, FGL2, FOSL2, FTH1, FXYD6, G0S2, GABARAPL1, GAS1, GBP1, GBP2, GCH1, GCLC, GLUL, GNLY, GPRC5B,
GPX2, GPX3, GRK5, GSTM3, GTPBP1, GZMA, GZMB, GZMH, GZMK, HERC1, HIC2, HIPK1, HLA-DPA1, HMOX1, ICAM2, IFI30, IFRD1, IGFBP1, IGFBP5, IL10RA, IL11RA, IL2RG, IL7R, IRS1, ITK,
ITM2A, JARID2, JMJD6, KAT2B, KCNMB1, KDM5D, KIF1B, KIF5C, KLF10, KLF2, KLHL21, KLRF1, KLRK1, KRAS, KYNU, LCK, LYZ, MAFB, MAGEA12, MAGEA3, MAGEA6, MAOA, MAOB, MATN2, MDK,
MMD, MS4A4A, MS4A6A, MT1X, MT2A, MTMR11, NADK, NAMPT, NANOG, NCAM1, NELL2, NID2, NKG7, NOTCH2NLA, NPTX2, NPTXR, NR0B1, NSG1, NUDT11, OPN3, PAQR3, PCK1, PCSK5, PDE2A, PDGFRL,
PDZRN4, PEG3, PER1, PFN2, PHF1, PIK3CD, PINLYP, PIP, PIR, PITPNC1, PLA2G2A, PLCB1, PLVAP, PPM1B, PPP1R1A, PPP1R2, PRF1, PRKAR2B, PROM1, PSMB9, PTGER4, REEP1, REEP5, REG1A, REG3A,
RNF11, RNF167, RPS4Y1, RTN1, RUFY2, S100A8, S100A9, S100P, SCG5, SCRN1, SERPINB2, SERPING1, SH2B3, SI, SIDT2, SLC24A3, SOCS2, SORBS1, SPARCL1, SRPX, SST, STAG2, SUCO, SULT1A1, SULT1A2,
SYNE2, SYNM, TCEAL2, TIMM22, TIMP4, TMEM100, TMOD1, TMSB15A, TNFRSF25, TPM2, TSPAN7, TSPYL2, TUBB2A, UAP1, USP9Y, UST, VEGFA, VNN1, VSIG4, VWF, XCL1, XPO7, ZNF331

Gene set: SA-97378
